Set: CPC019 HA1E 6H-BRD-K71915010-10.0
Species: Homo sapiens
Database: Enrichr library LINCS L1000 Chem Pert
Set type: genes differentially expressed after treatment with a drug or compound
Resource: https://clue.io/

Up-regulated or higher (45):
PTCRA, GYG2, IGKC, AKAP13, KLHL26, ADAMTS7, ATF5, HLA-DRA, CCDC25, TMEM230, ITGA2B, ATN1, FOXG1, CD4, ESR1, ATG12, AFM, APMAP, AHNAK, PPP1R17, ACHE, GOLGA2, ACO2, AFF1, GPD2,
CNDP2, CALU, EHD2, CDC14B, DSN1, ETF1, KRT31, PPP6R1, TLE6, LHCGR, HES1, AGRN, PKIG, EIF2B3, IL16, EPAS1, DGCR6L, MNAT1, OSM, ATP5MG

Down-regulated or lower (29):
- ABHD6 (abhydrolase domain containing 6, acylglycerol lipase)
- ACSL5 (acyl-CoA synthetase long chain family member 5)
- AKIRIN2-AS1
- AKR1A1 (aldo-keto reductase family 1 member A1)
- APOOL (apolipoprotein O like)
- ARID4B (AT-rich interaction domain 4B)
- BCAS3 (BCAS3 microtubule associated cell migration factor)
- CALHM2 (calcium homeostasis modulator family member 2)
- CD47 (CD47 molecule)
- DMP1 (dentin matrix acidic phosphoprotein 1)
- DUSP7 (dual specificity phosphatase 7)
- GP9 (glycoprotein IX platelet)
- HMGA2 (high mobility group AT-hook 2)
- IGF1R (insulin like growth factor 1 receptor)
- ITGBL1 (integrin subunit beta like 1)
- KDELR2 (KDEL endoplasmic reticulum protein retention receptor 2)
- LHX1 (LIM homeobox 1)
- MOK (MOK protein kinase)
- PDLIM4 (PDZ and LIM domain 4)
- PIP4K2A (phosphatidylinositol-5-phosphate 4-kinase type 2 alpha)
- PKLR (pyruvate kinase L/R)
- PROM1 (prominin 1)
- RAB11B (RAB11B, member RAS oncogene family)
- RAB11FIP2 (RAB11 family interacting protein 2)
- RNH1 (ribonuclease/angiogenin inhibitor 1)
- SMAD3 (SMAD family member 3)
- WNT7A (Wnt family member 7A)
- WSB2 (WD repeat and SOCS box containing 2)
- YRDC (yrdC N6-threonylcarbamoyltransferase domain containing)
